Organism: Homo sapiens
Source: Harmonizome dataset Carcinogenome Chemical Perturbation Carcinogenicity Signatures
Set type: small molecule perturbation
Association: gene-small molecule perturbation associations by differential expression of gene following small molecule perturbation
Measurement: gene expression by L1000 assay

Increased expression (27):
MYBL2, BACE2, MYLK, PPARG, PLS1, P4HTM, KIFBP, HLA-DRA, IKZF1, ARL4C, TIAM1, GPER1, CCNA1, DNAJB2, WASF3, ADAT1, PLSCR1, MRFAP1L1, CYCS, STAT3, RRS1, RFNG, KIF3B, TRAF6, MCUR1,
PIK3R4, TM9SF2

Decreased expression (59):
- TIMM9 (translocase of inner mitochondrial membrane 9)
- HSD17B11 (hydroxysteroid 17-beta dehydrogenase 11)
- COG4 (component of oligomeric golgi complex 4)
- LDHD (lactate dehydrogenase D)
- CD320 (CD320 molecule)
- HLA-DMA (major histocompatibility complex, class II, DM alpha)
- MAPK13 (mitogen-activated protein kinase 13)
- RFC2 (replication factor C subunit 2)
- CCNB2 (cyclin B2)
- ST6GALNAC2 (ST6 N-acetylgalactosaminide alpha-2,6-sialyltransferase 2)
- ACAA1 (acetyl-CoA acyltransferase 1)
- PKIG (cAMP-dependent protein kinase inhibitor gamma)
- EXT1 (exostosin glycosyltransferase 1)
- SUPV3L1 (Suv3 like RNA helicase)
- OXA1L (OXA1L mitochondrial inner membrane insertase)
- WASHC4 (WASH complex subunit 4)
- MYO19 (myosin XIX)
- PRRG3 (proline rich and Gla domain 3)
- HEYL (hes related family bHLH transcription factor with YRPW motif like)
- ST7L (suppression of tumorigenicity 7 like)
- PEG10 (paternally expressed 10)
- PLA2G1B (phospholipase A2 group IB)
- REEP5 (receptor accessory protein 5)
- PRDM14 (PR/SET domain 14)
- CAB39L (calcium binding protein 39 like)
- LRAT (lecithin retinol acyltransferase)
- ATOH1 (atonal bHLH transcription factor 1)
- RPS9 (ribosomal protein S9)
- ADAM7 (ADAM metallopeptidase domain 7)
- GJB5 (gap junction protein beta 5)
- RPL10L (ribosomal protein L10 like)
- ABCA4 (ATP binding cassette subfamily A member 4)
- CYP21A2 (cytochrome P450 family 21 subfamily A member 2)
- TEX11 (testis expressed 11)
- BMP4 (bone morphogenetic protein 4)
- MCOLN3 (mucolipin TRP cation channel 3)
- CRISP1 (cysteine rich secretory protein 1)
- TACR3 (tachykinin receptor 3)
- NACA2 (nascent polypeptide associated complex subunit alpha 2)
- ZNF324B (zinc finger protein 324B)
- S1PR4 (sphingosine-1-phosphate receptor 4)
- NRBP1 (nuclear receptor binding protein 1)
- MBOAT2 (membrane bound glycerophospholipid O-acyltransferase 2)
- CD79B (CD79b molecule)
- DDX3Y (DEAD-box helicase 3 Y-linked)
- TOM1L2 (target of myb1 like 2 membrane trafficking protein)
- KLF8 (KLF transcription factor 8)
- DDX51 (DEAD-box helicase 51)
- PSORS1C1 (psoriasis susceptibility 1 candidate 1)
- AMHR2 (anti-Mullerian hormone receptor type 2)
- IFRD1 (interferon related developmental regulator 1)
- GABRG3 (gamma-aminobutyric acid type A receptor subunit gamma3)
- CTRC (chymotrypsin C)
- RXFP3 (relaxin family peptide receptor 3)
- CWF19L1 (CWF19 like cell cycle control factor 1)
- FOXN1 (forkhead box N1)
- KCND1 (potassium voltage-gated channel subfamily D member 1)
- PDE11A (phosphodiesterase 11A)
- PTPN13 (protein tyrosine phosphatase non-receptor type 13)

Gene list: CRCGN008_HEPG2_24H:B05
DMSO perturbation at 24 h in HEPG2 (Carcinogenome)
